Organism: Homo sapiens
Source: Enrichr library RNAseq Automatic GEO Signatures Human
Set type: genes differentially expressed between conditions of a GEO RNA-seq study

Up-regulated or higher (250):
KAT2A, MAML3, ING2, MKNK1, KYAT1, ARHGEF15, PCM1, PRUNE2, TECR, CYB5R1, PAQR8, SLC39A11, TMIGD3, TEX264, TOP1MT, GDE1, PCYOX1L, PEMT, DAP, ZNF69, RNF166, CLEC10A, RTN4IP1, APBB1IP, HRH1,
LPCAT4, STARD5, SDHAF3, PACS2, BLNK, ZMYM3, CCDC9B, EVI5L, STX10, TSPAN32, SHMT1, SUZ12P1, FBXO16, MTHFD1L, TBC1D31, ATPAF1, COMMD6, FGL1, ZBTB12, SLC16A1, REEP5, PDLIM2, RUSF1, FAM78A, ARSG,
ASGR2, FCER2, C10orf105, TRAPPC9, MAP2K5, ARV1, S1PR2, CENPP, ABHD14A, CLEC11A, TAL1, KATNB1, FES, CEBPA, NMNAT3, RIMBP3, VPS26B, TMEM201, HLA-DMB, ALDH5A1, AHDC1, ALG1, DUSP7, CTSC, RIMBP3C,
LYL1, MRM2, IL22RA2, KCTD15, NRGN, HDAC3, FZD2, ABCB9, PROC, IRAG2, POP5, ARHGEF40, ARVCF, FHL3, LMO2, LTC4S, PCTP, MPPE1, IFT27, GALM, CA5AP1, FRAT2, TMEM243, GPD1L, IER5L,
CD33, ESAM, ZNF815P, MTARC1, MTARC2, MGST2, GCNT1, CARD9, FAM117B, VSIR, SPEF1, POLD1, RMND1, DENND1C, MPZ, PARVG, LRP3, TTC13, LY86, CALHM2, MRPS25, MSRA, EEFSEC, ALG3, VSIG2,
ALG8, EVL, TMEM9, ABAT, NUDT6, CCDC200, NUDT16, HPS4, SORD, HHEX, C14orf93, RAB40B, RBMS2, SIT1, SLC47A1, MTFMT, SCFD2, SEPTIN9, OSGEP, FCHO1, REEP6, SLC45A4, GHDC, NFATC3, PALD1,
MAP1S, NTPCR, SLC19A1, NPM1P25, MIF4GD, IGSF22, EXOSC5, ZNF219, HR, IDH2, PDK2, KHK, CCDC86, MEGF8, MYCBP, RELL2, PAQR4, TIMM21, CMTM3, TSPAN7, TRIT1, LIMK1, CDK5, ZHX3, CRACDL,
PTGS1, HMGB1, RGS14, CRTC1, DGAT1, DHRS4L2, THEM6, NCKAP5L, FOXD2, PYCARD, ROGDI, APOL4, TIPE2, CCDC34, PLA2G12A, SRPRB, AHCY, IFT74, GMFG, SLC12A7, SSBP4, C11orf21, RPL7AP64, C16orf54, GPR146,
APEX1, ADISSP, VSIG10, PRAM1, TYSND1, P2RY11, EFCC1, ZNF652, PXMP4, RPS4Y1, TMEM147, YIPF1, SASH3, SIAE, SLC49A3, SORD2P, ATP6V0E2, EHMT2, PECAM1, SCAMP2, TPST2, HMGB1P5, STK32C, ARHGAP4, KCNQ1,
CDR2L, ABHD11, RRS1, RYR1, CHEK2, REEP4, SLC4A3, RP5-864K19.6, ADORA3, RERE, FAM53A, PNPO, RHPN1, RGS19, EPHB6, HLA-DMA, PHETA1, CXCR2P1, ACE, RP11-1023L17.2, MAP4K1, INKA2, CHD1L, HADH, CEP41

Down-regulated or lower (250):
TFG, REL, NFKB2, PNRC1, DUSP5, CD58, KYNU, CDT1, REPIN1, ANXA3, IL12B, TM4SF1, GPC5, INHBA, TTK, DCAF6, PMAIP1, GRINA, JAK3, ID2, CXCR4, LRCH3, ENPP4, RP11-154D3.1, TNFRSF9,
ATF3, ITGB8, NEU3, SEMA4C, CDKN1A, HMSD, SNN, SINHCAF, PPP1R16B, SLAMF7, TTYH2, GADD45B, GRAMD1A, ANKRD33B, COLEC12, TDRD7, G0S2, LRRC32, BASP1, BIRC2, NAA25, MTHFD2, LDLR, RFTN1, SACK1D,
STRIP2, TRIB1, HPRT1, C3orf52, LIMCH1, CD80, IL15RA, ANKRD1, SOCS2, SESN3, ERN1, RRAGC, CYB5A, TANK, ACSL1, BCL2A1, MAP3K13, ARHGEF2, PPTC7, LMNB1, GPR132, TIAM2, FNBP1, ENTHD1, TMCC2,
BCL9L, INSIG1, YPEL5, IDO1, IL32, ZNF620, FSCN1P1, ZDHHC18, HIVEP1, TAGLN2, SAMSN1, TNFAIP3, VAV2, SAT1, NID1, DAPP1, GCNT2, LMNB2, CHAC2, MTHFS, TRAFD1, N4BP2L1, LAD1, NFKBID, TNNI1,
TOMM34, CNOT10, STX11, L3MBTL4, NET1, SLCO5A1, ICAM1, TP53BP2, CYTIP, TRAF1, LAMP3, SRSF12, SAMD8, TNFSF13B, AP000351.13, PUS10, TMEM131L, HIVEP2, PLD5, GPR157, DSG2, TRIM2, RAB5B, BIRC3, NR4A3,
IDO2, DEPP1, CFLAR, SPATC1, ADTRP, SQLE, RAB8B, ST3GAL1, CCR12P, MTSS1, TNFAIP2, TGFA, UGCG, ALG2, NFKBIA, NFKB1, KIF21A, NEBL, PPM1K, PIM3, TRIP10, LINC03040, PALM2AKAP2, TMEM39A, ARL8B,
CASP7, CCR7, AC010733.5, BMAL2, NONOP2, PPP1R15B, MCF2, SLC22A23, SPRED2, DNAI2, GGH, CD86, KLF6, USP12, MAP3K14, PHLDB1, PTPN1, ABTB2, GCNT4, RGS1, TNFAIP1, IL15, TBC1D17, DUSP4, TBC1D13,
CD83, SPG11, CAMK1G, ZER1, KDM2B, EBI3, CDK2, PIM2, NAV1, IMPDH1P10, TRIM46, GTPBP1, ZC3H7B, GPR171, BTG3, TRIM69, CSRNP1, CDYL2, NBN, EHHADH, POGLUT1, MAP4K4, AEN, MGLL, ZBTB10,
PTGIR, PVR, JADE3, STK4, SIAH2, FSCN1, VPS8, CASZ1, SGPP2, WHAMM, AKT1S1, HMMR, DUSP1, OTUD4P1, RABGAP1L, ISG20, IRF4, ETV3, CRLF2, RAP2C, NRP2, HMGCS1, TBC1D4, ASAP2, PLXNC1,
SQSTM1, TMEM169, ZC3H12C, OSER1, MCOLN2, NDE1, TMCC3, MARCKSL1, KCNN1, FOXO1, MDGA1, CYTH1, NUB1, RIPK2, CHST7, IL36RN, RRN3, TMEM268, BTG1, IER5, KIF2A, PLAGL1, KLF5, NCK2, NEURL3

Gene set: Bacterial Remodels Dendritic Mrna-Seq GSE64179 1
Study: GSE64179
